# TP63 (DataSet_01_329)

Organism: Homo sapiens
Source: KnockTF
Method: differential expression after knockdown or knockout of a transcription factor or cofactor; direction is not given

Most changed genes, in the source's order (499):
SYT14, ADH7, TP53AIP1, CXCL14, MYPN, PLAC8, EVI2B, SYTL2, CMKLR2, CA12, FOXP2, FBXO32, ADAM19, TPI1, SPTLC3, PRSS22, GOLGA7B, PALMD, CDA, MMP10, SNCA, CALB1, CLDN1, ACTBL2, GALNT7,
TMEM109, KMO, NTN4, GJB2, NCEH1, GJB6, PGM2L1, SLC6A9, CFHR1, RALGPS2, CYP1A1, KRT80, FRMD5, RPS27, TP63, RALGAPA1, TMED8, RBM47, TMPRSS4, PRKCH, DPH2, FUT8, ZNF443, TSPAN1, SLC24A3,
HBB, AP1S3, B4GALNT1, FLRT3, BBOX1, CA2, ANKRD22, SLC1A4, ITGB8, TDO2, DAPK1, GSDME, GRAMD1C, ACAA2, TPRXL, SNX30, KLHL4, TIMP2, IFNE, CLDN7, GPRC5A, GLRX, SDC1, PLAGL2, DUSP6,
NMRAL2P, CBLB, PPP4R4, TAF9B, STRC, CASP14, KLHDC1, IGFL4, KITLG, LYPD1, DENND1B, GPAT3, AMTN, KIF13B, IL6, EXOC6, STARD5, TM4SF19, GOLPH3L, SNORA75, ERI3, ARHGAP31, EDIL3, RHPN2, ABHD3,
TMPRSS13, ALDH1A3, SESN3, NRG1, ANXA3, SNORD15B, STK31, PDE5A, MMP7, FST, TSPAN5, PTPRB, RAB27A, DKK1, SLC1A3, WFDC5, NPR3, MIR31, AHNAK2, ITGB6, RHOBTB3, LOX, MYBL1, MPZL3, SYNE2,
TLR5, ZNF253, GPR157, LCA5, BPGM, TNFSF10, STEAP1, SLC16A2, AHNAK, BMP8B, STRADB, CAPN3, ARHGAP42, ATF6B, ZNF675, MACC1, LMO7, TMPRSS11E, MAFB, BIRC3, GRHL1, SLC44A3, PEAK1, CES1P1, PLEKHA7,
GCNT2, PLTP, SLC6A15, RSAD2, GRAMD2B, SDK2, IL1A, TACC2, SEMA3A, GFPT2, C1orf21, CYP21A2, DLK2, BCAM, STEAP4, MYO5C, PPARGC1A, GXYLT2, GPD2, AXL, NLRP1, HORMAD1, EPB41L1, ZFP36L2, ZC3HAV1L,
IGFBP2, IGFL1, TGFBR2, BMP4, CTH, ZNF91, DTX4, S100A2, KCTD11, CREB5, GPRC5B, SCARA3, SLC22A23, SCEL, RTKN2, HTR1D, ST3GAL5, TJP2, DUSP10, NT5E, SH3TC2, ANKRD52, CASP1, PUDP, LYPLA1,
HMGN5, DAB2IP, GEM, SAMD9L, PNLIPRP3, GPR160, BTRC, SHOC1, RPGRIP1L, ANK1, DSG1, C5orf34, CDHR1, PRR5L, SDSL, C16orf54, PDP1, RBKS, NBPF6, KIF20B, DENND5B, CHERP, SLC25A20, ZNF382, ZSWIM3,
SERPINB13, CYP2S1, TMEM144, CDC42EP3, CD101, FAM111B, ZNF714, PUS10, AKTIP, PKP4, PCTP, ARHGDIB, BTG2, CRISPLD2, MFSD2A, CFAP251, GABRE, CCL26, ZNF92, PPARD, VSIG1, ABCA1, LYPD5, EEF1A2, RNF122,
LETM2, CCL20, RAB27B, TSPAN7, ZNF850, FAM234B, STOX1, TSPAN15, PFKFB4, SIRPA, TGFB2, TEX9, ZNF717, RASSF5, CRISPLD1, INHBA, NFIA, TBC1D3P2, XCL1, ROCK1P1, PRLR, ADGRG6, GPR21, CYP2B6, FIGN,
LHFPL2, SNORA48, CCDC15, SLC27A2, INAVA, ZNF596, PTS, SERINC5, MOSPD1, SLC4A11, ID1, TMEM64, SLC29A1, GBP5, SUSD4, ARHGAP26, MIR492, AP1S2, SNORD94, ZMYM5, AP4S1, H1-1, PSG7, NACC2, CERCAM,
RNU11, GCH1, RBM8A, PEX13, SLC35D2, SLC16A12, AP1M2, BHLHE41, TRIM64B, ZDHHC2, SPA17, PTGS1, ZPLD1, SH3PXD2A, CFL2, LCN2, FAP, NEDD8, PDGFC, ATXN1, VPS13B, DHFR, DTWD2, MAGEB2, GM2A,
ZNF165, IL1R1, COL4A5, MIR15A, KRT75, GCA, SLC7A8, JCHAIN, EP400, LDB1, GULP1, PRSS23, ZNF488, LRRCC1, RAB38, DGKA, OR2A42, FEZ1, GALM, PRICKLE2, CPNE3, TRIM38, SLC2A12, ID3, EMP1,
DNM3, SLC39A8, TMEM100, FOXA1, PPP2R5B, PRKCQ, TMPRSS11D, CYP1B1, PRICKLE1, SORT1, VCF2, CASQ2, EFNB1, OXSR1, C11orf24, CAVIN3, ELFN2, PADI3, FAM171A1, IRS1, ATG16L1, DHRS3, NFE2L1, GAS2L3, GLIPR2,
RHEBL1, FMNL2, TJAP1, NEFM, CDS1, PML, FYB1, NECTIN1, SLC7A1, OR51B5, NUDT2, ARPIN-AP3S2, IL1B, PLGLB2, PPP1R3B, GLT8D2, ERGIC1, RASGEF1B, MR1, TLR3, MBOAT1, CLTRN, PTGS2, EPN3, WDR91,
ADAMTS5, IRAK1BP1, EPB41L2, SERPINB7, CMBL, MXRA7, AHCYL2, EGR1, KATNAL1, MINDY3, IGSF9, KCNJ5-AS1, LYRM2, PGPEP1, SNX2, TNS3, KIR2DL1, LPAR1, SNORA38B, OR10H1, EPAS1, ACP3, PLK2, TGFA, GPR176,
MIR99A, PLPPR2, ETNK1, CRYAB, SNORA71A, LMLN, ETV4, ATG4A, FGFBP1, GPR52, NID1, SNORD30, ANKRD1, SLC6A20, HYCC2, TADA2A, KYNU, RNF41, FAT4, H19, ADARB1, NFKBIZ, ARK2N, SH2D4A, ACADSB,
NECTIN3, ZNF283, NAMPT, NME7, STXBP5, CCDC80, HSD11B2, GNG11, DMGDH, TFAP2C, DKK3, RBM43, MBOAT2, FNIP2, PRR15, NRG4, POLH, VTI1B, SNORD104, OPN3, AREG, BDKRB1, ARHGAP18, NSF, ENTPD7,
TMEM270, FGF1, FUBP3, PIM2, MICAL2, MXRA5, VPS50, GNE, LYPLA2, ZNF506, COL27A1, AGPAT1, APOBEC3G, SLC44A2, CYP26B1, LIPA, PKP2, CTSF, TXNIP, SLC26A10P, CDCA8, COL4A6, ESYT1, ZMPSTE24
